Organism: Mus musculus
Source: Enrichr library RummaGEO DrugPerturbations 2025
Set type: genes differentially expressed after treatment with a drug or compound
Resource: https://rummageo.com/

Up-regulated or higher (1041):
2900026A02Rik, Abcg1, Abi1, Acan, Acp5, Actb, Actg1, Actg2, Actn1, Actn4, Actr3, Acvrl1, Adam12, Adam15, Adam19, Adamts10, Adamts12, Adamts2, Adamts4, Adamtsl2, Adarb1, Adcy4, Adcy7, Adgra2, Adgrl4,
Adipoq, Adora2a, Adpgk, Adss2, Aebp1, Afdn, Ahnak2, Aif1, Ajuba, Akr1a1, Alcam, Alox5ap, Als2cl, Ampd2, Angptl7, Ano6, Anpep, Anxa1, Anxa2, Anxa3, Anxa5, Aoah, Aoc3, Ap1s1, Ap1s2,
Ap4m1, Apbb1ip, Apcdd1, Aplnr, Apobec1, Apoe, App, Aprt, Aqp5, Arap1, Arap3, Arfgap3, Arfip2, Arglu1, Arhgap18, Arhgap25, Arhgap27, Arhgap29, Arhgap31, Arhgap4, Arhgap45, Arhgdia, Arhgdib, Arhgef2, Arhgef25,
Arhgef40, Arl8a, Armcx1, Arpc1b, Arpc3, Arpc4, Arpc5, Arrb1, Arrb2, Arrdc1, Dok1, Atf4, Atl3, Atox1, Atp2b4, Atp6v0b, Atp6v0e, Atp6v1a, Atp8b2, B2m, B3gnt3, B3gnt9, B4galt4, Banp, Basp1,
Bbc3, Bcat1, Bcl6b, Bex3, Bgn, Bicc1, Bin1, Birc5, Bmp1, Bok, BOLA2B, Btg1, Btg3, C1qa, C1qb, C1qc, C1qtnf5, C1qtnf6, C3ar1, C5ar1, Ca7, Ca8, Cacnb3, Calcrl, Cald1,
Calm2, Camkk1, Cant1, Capg, Capn2, Card9, Carhsp1, Casp8, Cav1, Cav2, Cavin1, Cavin2, Cavin3, Cbr3, Cbx3, Ccdc80, Ccdc82, Cchcr1, Ccm2l, Ccn1, Ccn2, Ccn3, Ccn4, Ccn5, Ccna2,
Ccnl1, Ccnl2, Ccnyl1, Ccr2, Cd109, Cd200, Cd248, Cd2ap, Cd34, Cd38, Cd44, Cd47, Cd55, Cd63, Cd68, Cd74, Cd9, Cd93, Cdc42, Cdc42ep1, Cdh11, Cdh5, Cdk14, Cdkn1a, Cdr2,
Cdr2l, Ceacam19, Cebpd, Cebpg, Cept1, Cercam, Cfd, Cfl1, Chd3, Chrnb1, Chst11, Chst12, Cib1, Ckap4, Ckb, Clcn5, Cldn15, Clec12a, Clec14a, Clec7a, Clec9a, Clic1, Clip3, Clk1, Clmp,
Clta, Clu, Cndp2, Cnksr3, Cnn1, Cnn2, Cnn3, Cnot12, Cnot6, Cnpy3, Cnpy4, Col14a1, Col16a1, Col18a1, Col27a1, Col5a1, Col6a1, Col6a2, Col6a3, Col7a1, Col8a1, Col8a2, Col9a2, Comp, Coro1b,
Coro1c, Coro2b, Cotl1, Cpne8, Creb3l1, Crebzf, Creld2, Crip1, Crlf1, Crtap, Csf1r, Csf3r, Cspp1, Csrp1, Csrp2, Ctnnb1, Ctsa, Ctsc, Ctsk, Ctsl, Ctss, Ctsz, Cttn, Cttnbp2nl, Cx3cl1,
Cx3cr1, Cxcl12, Cxcl16, Cyb5r3, Cyba, Cyp1b1, Cyth4, Cyyr1, Dab2, Dclk1, Dctn5, Ddah1, Ddah2, Ddit4l, Dennd2c, Dkk3, Dlg5, Dll1, Dnase1l1, Dok3, Dok4, Dpep2, Dpp7, Dppa3, Dpt,
Dpy19l1, Dpysl2, Dpysl3, Drd4, Dtx4, Dusp6, Dynll1, Ebf4, Ece1, Ecm1, Ecrg4, Ecscr, Edem1, Edem2, Eef1a1, Efemp2, Efhd2, Efnb2, Efr3b, Egfl7, Egr1, Ehd2, Ehmt2, Elf4, Elmo1,
Elovl1, Emcn, Emilin1, Emp1, Emp3, Eng, Enpp1, Eogt, Nbl1, Ephb6, Erg, Erln, Erp29, Esam, Ets1, Eva1b, Evi2a, Evl, Exoc3l, Ext1, F2r, Fabp4, Fabp5, Fads2, Fam110a,
Fam110d, Fam114a1, Fam124b, Fam193b, Fam20a, Fam78b, Farp1, Fat4, Fau, Fbln1, Fbln2, Fbln5, Fbn1, Fcer1g, Fcho2, Fcrl2, Fermt3, Fes, Fgd5, Fgfr1, Fkbp10, Fkbp1a, Fli1, Flna, Flnb,
Flt4, Fmnl3, Fmo1, Fnbp1l, Fnbp4, Fndc1, Foxc1, Foxm1, Foxp1, Frrs1, Fscn1, Fst, Fstl1, FTL, Fuca1, Fxyd5, Fxyd6, Fzd1, Fzd2, Gabbr1, Gadd45b, Galc, Galns, Galnt10, Galnt6,
Gas6, Gask1b, Gata2, Gba1, Gcnt2, Rgs16, Gdf6, Gemin7, Ggta1, Gimap1, Gimap8, Gipc3, Gja4, Glipr1, Glis2, Gmip, Gnai2, Gnai3, Gnb1, Gnb2, Gnb4, Gng10, Gng11, Gng2, Gngt2,
Gpihbp1, Gpnmb, Gpr137b, Gpr153, Gpr34, Gpx1, Gpx3, Gpx7, Gramd1a, Grem2, Gria3, Grn, Gsdmd, Gulp1, Gusb, H2az1, H3-3B, Hacd4, Hck, Hcls1, Hdac7, Heg1, Hexa, Hexb, Hip1,
Hip1r, Hjurp, Hmg20b, Hmgb1, Hmgn1, Hmox1, Hnrnph1, Homer3, Hp, Hpse, Hspa2, Icam1, Icam2, Id1, Ier3ip1, Ier5, Ifi30, Ifnar2, Ifngr1, Igf1, Igfbp3, Igfbp4, Igfbp6, Igfbp7, Il1r1,
Il2rg, Il4ra, Inpp5d, Ints6l, Iqgap1, Irf1, Irf3, Irf5, Irf8, Itga11, Itga5, Itga6, Itgb2, Itgb3, Itgb5, Itgbl1, Itm2a, Itm2b, Itpkb, Itpripl2, Jag1, Jak3, Jam3, Junb, Katnbl1,
Elk3, Kcnj15, Kcnk13, Kctd10, Kctd12, Kctd15, Kctd17, Kdelr2, Kdelr3, Kif11, Kif18b, Kif26a, Kif26b, Kitl, Klf4, Klhl5, Knstrn, Lama4, Laptm5, Lasp1, Leprot, Lgals1, Lgals3, Lhfpl2, Lhx6,
Limd2, Lime1, Lipa, Litaf, Lmna, Loxl1, Loxl3, Lpcat1, Lrrc25, Lsp1, Lst1, Ltbp3, Luc7l, Lurap1l, Lyn, Mall, Map1a, Map1b, Map4k2, Map4k3, Map6, Mapk3, Mapre1, Marcks, Marcksl1,
Matn3, Mcam, Mcc, Mcm6, Mcub, Mdfic, Mdk, Mdm4, Megf6, Meox1, Meox2, Mest, Mfap2, Mfap4, Mfap5, Mfge8, Mfng, Mfsd1, Mgp, Mical1, Mmp14, Mmp2, Mob1a, Mgat2, Mogs,
Mpl, Mprip, Mrc2, Msantd2, Msc, Msn, Mta2, Mtch1, Mustn1, Mxra7, Mxra8, Myadm, Mycn, Myct1, Mydgf, Myh9, Myl6, Myl9, Mylk, Myo1b, Myo1e, Myo1f, Myo7a, Myo9b, Myof,
N4bp3, Nab2, Nadk, Nans, Nav1, Ncam1, Ncaph, Ncf1, Ncf2, Nck2, Nckap1, Nckap1l, Nckap5l, Ndrg1, Necap2, Nectin3, Nek6, Nes, Neurl3, Nfatc4, Nfkbia, Nfkbiz, Nhsl2, Nhsl3, Niban2,
Nid1, Nkain4, Nkd2, Nlgn2, Nmt2, Nod1, Npc2, Npdc1, Nppa, Npr1, Nr2f2, Nras, Nrgn, Nsl1, Nudt14, Nxf1, Nxn, Oaf, Olfml2b, Olfml3, Id3, Os9, Ostf1, Otud5, P2rx4,
P2ry6, P3h1, P3h3, P4hb, Pabpc1, Palm, Pan3, Panx1, Papss2, Parva, Paxbp1, Pcdh12, Pcdh19, Pck2, Pcolce, Pdcd6ip, Pdgfb, Pdgfrb, Pdgfrl, Pdia3, Pdia4, Pdlim2, Pdpn, Pea15a, Pear1,
Pecam1, Pfn1, Pgghg, Pgrmc1, Phc2, Phlda3, Phldb2, Pi16, Picalm, Pik3r5, Pkn3, Pla2g7, Plat, Plaur, Pld3, Pld4, Plek, Plekho1, Plk2, Plod2, Plod3, Plscr3, Pltp, Plvap, Plxdc2,
Plxna3, Plxnd1, Pmepa1, Pnp, Podxl, Pofut2, Pold4, Pou6f1, Ppia, Ppib, Ppic, Ppm1m, Ppp1r18, Praf2, Prc1, Prcp, Prdx4, Prelid1, Prkcd, Prkch, Pkd2, Prpf39, Prr13, Prr7, Prss35,
Cap1, Psmb8, Ptbp1, Ptbp3, Ptgis, Ptgs1, Ptma, Ptms, Ptpn12, Ptpn18, Ptprf, Pxdn, Pxn, Pyroxd2, Rab29, Rab32, Rab3il1, Rab4b, Rab5c, Rac2, Rack1, Ramp2, Ramp3, Rap1b, Rap2b,
Rarg, Rasa4, Rasgrp2, Rassf1, Rassf2, Rbm3, Rbm39, Rbms1, Rbp1, Rcn1, Rcn3, Rela, Rflna, Rflnb, Rgl1, Rgl2, Rgs10, Rgs3, Rhoc, Rhog, Rhoj, Rhou, Ric8a, Rin2, Rin3,
Rnase4, Rnf144a, Rnf145, Rnf26, Robo4, Rpl13a, Rpl14, Rpl17, Rpl18a, Rpl19, Rpl22, Rpl26, Rpl27a, Rpl3, Rpl30, Rpl31, Rpl32, Rpl34, Rpl35a, Rpl36a, Rpl38, Rpl39, Rpl4, Rpl41, Rpl5,
Rplp1, Rpn1, Rps10, Rps11, Rps14, Rps15, Rps15a, Rps16, Rps18, Rps19, Rps20, Rps21, Rps24, Rps25, Rps4x, Rps5, Rps6kb2, Rps8, Rps9, Rpsa, Rras, Rsu1, Rtn4, Rusf1, S100a10,
S100a11, S100a16, S100a4, S100a6, S100a9, Cabp1, S1pr1, Safb2, Sall2, Sbno2, Scpep1, Scx, Sdc1, Sdc4, Sdcbp, Sec22b, Sec61b, Selenof, Selenom, Selenop, Selenow, Sema6a, Sema6d, Septin4, Septin5,
Septin9, SERF1B, Serp1, Serpine1, Serpine2, Serpinf1, Serping1, Serpinh1, Sf3b1, Sfrp1, Sgk1, Sh3bgrl, Sh3bgrl3, Sh3gl1, Sh3rf1, Sh3tc1, She, Shisa5, Shroom4, Sin3b, Skap2, Ski, Slc16a3, Slc18a1, Slc1a5,
Slc1a6, Slc20a1, Slc26a1, Slc39a13, Slc39a7, Slc41a2, Slc43a3, Slc71a2, Slc7a2, Lat2, Smagp, Smap1, Smc4, Smim15, Smpd3, Snai1, Snrpd1, Soat1, Socs3, Sod3, Sorbs3, Sox17, Sox18, Sox4, Sox9,
Spef1, Spns2, Spon2, Sptlc2, Srgap1, Srgap2, Srgn, Sri, Srpx2, Srsf11, Srsf7, Srsf9, Ss18, St3gal1, Stab1, Stap2, Stk25, Stk38, Stx16, Stx2, Stx6, Stxbp5, Sulf1, Syne2, Syt8,
Tagln, Tagln2, Tapbp, Tax1bp3, Tbc1d1, Tbrg1, Tceal9, Tcf3, Tcf7l2, Tcirg1, Tcn2, Tek, Tgfb1i1, Tgfb3, Tgfbi, Tgfbr1, Tgfbr2, Thap7, Thbd, Thbs2, Thbs4, Thsd1, Thy1, Tial1, Tie1,
Timp1, Timp2, Timp3, Tinagl1, Tkt, Tle3, Tlnrd1, Tm4sf1, Tm7sf3, Tmed3, Tmem119, Tmem123, Tmem167, Tmem176a, Tmem176b, Tmem183a, Tmem184b, Tmem19, Tmem204, Tmem234, Tmem35b, Tmem43, Tmem44, Tmem45a, Tmem50a,
Tmem59, Tmem88, Tmpo, Tmsb10, Tmsb4x, Tnc, Tnfaip1, Tnfaip8l2, Tnfrsf10b, Tnfrsf1a, Tnfrsf1b, Tnfsf10, Tnk2, Tnmd, Tnn, Tns3, Tor1a, Lcp1, Tpm2, Tpm3, Tpm4, Tppp3, Tra2a, Traf7, Trappc14,
Trem2, Trh, Tril, Trim24, Trim47, Trmt1, Trmt2a, Trp53i11, Trps1, Trpt1, Trpv2, Tspan13, Tspan14, Tspan6, Tspo, Ttc9, Tuba1a, Tubb3, Tubb4a, Tubb6, Twf1, Twist1, Txndc5, Tyk2, Tyro3,
Uap1l1, Uba5, Ube2q1, Ubp1, Uchl1, Ucp2, Ugdh, Uhrf2, Unc119b, Unc5b, Unc93b1, Ushbp1, Vasp, Vav1, Vav3, Vcam1, Vgll3, Vim, Vmp1, Vps16, Vsir, Wsb1, Wt1, Wwp2, Wwtr1,
Yipf5, Ypel3, Ywhah, Ywhaq, Zc3h11a, Zc3h7a, Zcchc8, Zdhhc18, Zdhhc20, Zfp36l1, Zfp36l2, Zfp511, Zfp692, Zmynd15, ZNF688, Zyx

Down-regulated or lower (1666):
Npepps, Fbxo31, Prkce, Lrrc15, Nfs1, Klhdc2, Acsl1, Mfn1, Epb41, Pnpla8, Entrep1, Glg1, Lclat1, Slc41a3, Palld, Pals2, Fgf13, Aifm2, Magi3, Anks1, Ppp6r3, Ppp6r2, Plin4, Ehbp1, Bmpr1a,
Usp54, Suclg2, Rbm20, Tln2, Chrm2, Prxl2b, Atp5mc3, Zfp445, Ntn1, Chmp4c, Fundc2, Ppil1, Atp5me, Atf6, Ndufs1, Osbpl1a, Scmh1, Tfg, Cdc73, Tmx2, Gnl3l, Ppm1b, Bzw2, Mfn2, Ppm1a,
Mrpl45, Plxnb1, Dnajc28, Ikbkg, Kiz, Hmgb3, Sar1b, Coq6, Chchd7, Rtn4ip1, Acad9, Ppp1r12b, Gja1, Apool, Nkx2-5, Rbbp7, Naa15, Dglucy, Dnaja4, Fads3, Inpp5a, Ptp4a3, Pgm1, Prep, Uqcrb,
Wdr26, Nr1d2, Itga7, Myzap, Polr2b, Ccser2, Chchd3, Hsd17b10, Ivd, Mgrn1, Lin7a, Mcee, Ecsit, D2hgdh, Dok7, Hand2, Nae1, Bche, Stat5a, Lingo3, Bltp2, Timmdc1, Tmem50b, Pcdh7, Acadvl,
Lynx1, Psma6, Smim19, Cobll1, Hibch, Rab10, Slc16a10, Nudt19, Grb14, Smap2, Prdx5, Psme3, Abcb8, Etfb, Hcn4, Saraf, Limd1, Dnajc15, Ldhb, Plekhm2, Fam161b, Hspb6, Abcb10, Ppargc1b, Kdg4,
Rgs6, Lman1, Calr3, Eif4g1, Asb15, Tnpo1, Txn2, Cox7b, Slc17a7, E2f6, Fxr1, AU040320, Rabgap1, Smyd2, D5Ertd579e, Tsc22d1, Sgcb, Alkbh5, Rab3ip, Atp1b1, Rxrg, Ptgr2, Fbxo44, Ptgr3, Asb8,
Eif3m, Osbpl6, L2hgdh, Stk39, Dctn6, Hacl2, Osgepl1, G3bp2, Pkia, Pja2, Ywhae, Dip2c, Tmem69, Cdc5l, Isoc1, Cul3, Cd99l2, Ak3, Selenot, Ubr7, Etfdh, Optn, Atp6v1d, Chpt1, Dars2,
Ppard, Pde1c, Lsm14b, Lmtk2, Fbxo21, Ndufaf1, Gpx4, Kars1, Mapkap1, Grpel2, Rab21, Gck, Tef, Mlf1, Tnks, Plin5, Endog, Phb2, Cp, Cct7, Cox6a2, Lamb3, Atp5f1e, Ppa1, Rhot1,
Bcat2, Ivns1abp, Tango2, Micu2, Lpgat1, Fhl2, Cox6b1, Sh3rf2, Stard7, Mrpl16, Cox11, Ube2d3, Cox7a1, Clec16a, Mapk1, Fxyd1, Timm29, Slc4a4, Esrrg, Rdh14, Aplp2, Mrpl44, Sipa1l2, Rmnd5a, Csrp3,
Ldhd, Dld, Nampt, Gna12, Gpr155, Ptpn11, Klhdc8a, Alkbh7, Sptb, Crybg3, Camk2a, Lama2, Sdha, Mindy2, Cpt2, Serbp1, Lrrc3b, Psmd7, Ckap5, Myh6, Ube3c, Ccdc47, Lnpep, Fkbp4, Esrra, Ndufv1,
Opa1, Tsc2, Bcl2l2, Spsb4, Atf1, Rock2, Atp1a1, Retreg1, Ppp1r37, Gucd1, Timm44, Cog5, Svil, Hectd1, Asb10, Ncoa2, Sobp, Uchl3, Larp4, Ark2n, Mrps35, Adsl, Usp32, Mypn, Hrc,
Ndufb11, Tmem245, Chp1, Ubr3, Clasp1, Perp, Yipf7, Otud6b, Spag7, Fam20b, Taf6, Pfkfb2, Zc3h14, Nipsnap2, Atl2, Pyurf, Dym, Wdr33, Mapk10, Pard3, Cyfip2, Idh3a, Tbc1d4, Hsd17b7, Hdhd2,
Nsun4, Vps13d, Tmod1, Paqr7, Ank3, Nav2, Twf2, Lrrc4b, Nudt4, Mrpl12, Herc3, Cdh13, Ppp6r1, Rora, Usp34, Aldh4a1, Dusp8, Armc2, Got1, Trim63, Pfkl, Itgb1bp2, Ndrg2, Hadh, Antxr2,
Coq10b, Rnf150, Lmo7, Atp5mc1, Ephx2, Akr1b1, Ctnna1, Ciapin1, Tsc22d4, Inpp4b, Mtx2, Ezr, Kcnj5, Klhl21, Uqcrfs1, Alas1, Emilin2, Tor1aip1, Pdrg1, Pdpk1, Ndufc2, Gys1, Nt5dc3, Tmx4, Aldh5a1,
Scube2, Klf9, Hspb7, Oxr1, Kctd9, Ap4s1, Map2k3, Mtus1, Sgcg, Vdac1, Hint3, Gphn, Ptcd3, Mrm3, Rab11fip5, Dnajc21, Vps35, Osbpl8, Zfpm2, Mdm2, Nedd4l, Nabp1, Narf, Hook1, Rab1b,
Cdc37l1, Abcd3, Golga2, Tbc1d16, Hspa9, Ndrg4, Kcnk3, Tnrc6b, Cisd2, Mims1, Vps13c, Serinc1, Aco1, Akap11, Sik1, Fbxo3, Vdac3, Mtres1, Wsb2, Pttg1, Ddt, Osbp, Trappc8, Acad8, Armh3,
Ktn1, Igsf9b, Hlf, Stat5b, Got2, Aldoa, Rptor, Fig4, Mbnl2, Tle5, Atp5pf, Map1lc3a, Clasp2, Txnrd2, Supv3l1, Chd6, Grsf1, Klhl23, Urod, Ube2g1, Mrrf, Nr4a1, Huwe1, Map3k20, fh,
Gid8, Ppfibp2, Eif5b, Cog7, Dsg2, Atp5mf, Tmem205, Nbeal1, Arhgap10, Mkrn2, Spop, Ank2, Ndufa10, Tti1, Fastkd2, Crebrf, Cidea, Smim7, Nadk2, Slc25a3, Nudt3, Tgfbrap1, Pcm1, Mbd1, Klhl41, Ndufb5,
Dennd4b, Ubl7, Nubpl, Akap1, Psmd1, Pabpc4, Usp28, Dennd5a, R3hdm2, Prkar1a, Iqsec2, Mlip, Bag3, Apip, Ifngr2, Nfe2l1, Satb1, Erc1, Atf7ip, Tmem182, Fn3k, Hhatl, Agpat2, Slk, Cacnb2,
Trim35, Arhgap35, P2ry1, Tspyl1, Oaz1, Sms, Cast, Gid4, Guk1, Alpk2, Echs1, Slc6a8, Ankrd40, Tfam, Tmem242, Ipo13, Gpam, Mrpl39, Tmem38b, Herc2, Mrps7, Emc9, Usp24, Mrps21, Tut4,
Mrpl3, Fyttd1, Des, Lrtm1, Lias, Fbxo30, Lrrc39, Akt2, Snapin, Ago2, Epm2a, Ghitm, Tspyl4, Psmc3, Gtf2i, Slc36a2, Psmc5, Mipep, Btbd1, Uros, Dcaf11, Ank, Pex16, Cep68, Fgf16,
Psmd11, Klhl12, Tmem252, Ei24, Ppp3r1, Mrpl18, Mrpl30, Irx5, Ak1, Dnajb4, Homer1, Arel1, Sec23a, Epb41l5, Obsl1, Camk2d, Cox7a2l, Rbm24, Lmod2, Lipt1, Tmed1, Aig1, Immp2l, Ndufb6, Mylk3,
Ide, Hdac4, Dlat, Slc25a16, Mapkapk2, Art3, Smpd1, Pdss2, Pigq, Hspb2, Phtf2, Pgm5, pc, Apbb1, Pdxdc1, Acad11, Edn3, Atp6v1e1, Pafah1b1, Slc22a5, Tacc2, Rcan2, Map4, Rhot2, Dst,
Mettl22, Gramd1b, Ndufb10, Adra1b, Shld1, Ndufb8, Eif4g2, Nebl, Rab3gap1, Klhl33, Tnxb, Inppl1, Slc25a20, Clip2, Abcc9, Ybx2, Ndufa9, Vps13a, Tnrc6c, Acss2, Fbxo32, Rab12, Coa5, Ccdc127, Plekhb2,
Eci2, Ubxn2a, Atad1, Synpo2l, Dynll2, Phyhip, Xrcc6, Pmpcb, Mdh2, Scn4a, Qrsl1, Cox14, Mov10l1, Csf1, Pdk2, Slc41a1, Frmd5, Amfr, Ndufa13, Znrd2, Galnt1, Srf, Prkab2, Gatd3a, Tlk2,
Fktn, Coq9, Ccdc141, Mtr, Pygb, Cops3, Impa2, Ndufa1, Tom1l2, Csde1, Mrpl51, Tesc, Dlst, Pdp2, Arhgef12, Apmap, Ugp2, Tmem201, Higd1a, Trappc10, Atp5pb, Atg9a, Crhr2, Psmb7, Ppp1r14c,
Hk2, Rad23b, Vcl, Slc9a8, Sqstm1, Prdx3, Rragb, Rab18, Ppif, Dmpk, Kcnd2, Ssh2, Tnik, Tmem38a, Amigo1, Chchd2, Xirp1, Gpt2, Pdpr, Gsto1, Mat2b, Dcun1d4, Gpr157, Slc25a12, Dnm1l,
Psmc1, Perm1, Mlycd, Klhl24, Atp8a2, Bod1, Dmxl2, Vps8, Dnmt3a, Xrn2, Mrpl55, Extl1, Pcsk6, Cap2, Glrx5, Atm, Sbk1, Ednra, Fyco1, Lpin1, Mrs2, Atp11a, Ddo, Ppp2r3a, Slc25a46,
Sgca, KIAA1614, Grpel1, Rnf10, Hibadh, Sesn1, Larp4b, Cdv3, Tpr, Smim20, Cs, Fam78a, Abca9, Fars2, Kcnip2, Rilpl1, Mrpl9, Wfs1, Ndufa7, Hsdl2, Mrpl21, Faf1, Tarbp2, Ppme1, Psmd12,
Tax1bp1, Fam220a, Echdc3, Ss18l2, Idh3g, Hemk1, Coq8a, Sbno1, Anxa6, Jmy, Foxo3, Vldlr, Arfgef1, Ryr2, Cpped1, Dnaja3, Micall1, SGO2, Smyd1, Ttc3, Mdh1, Fblim1, Mme, Zbtb43, Adipor2,
Srpk3, Mrps24, Cavin4, Slc7a1, Tcp11l2, Slc35f5, Lrrc2, Hspd1, Gpc1, Sspn, Clic4, Usp9x, Ndufv2, Zbtb20, Srrm4, Larp1, Cux2, Klhl7, Slc12a7, Dmd, Myoz2, Mavs, Fgf1, Taok1, Setd3,
Trappc9, Shmt2, Garem1, Usp25, Mtor, Diablo, Adcy5, Dctn1, Cops8, Lrba, Jph2, Me3, Uba3, Kif13a, Scn4b, Ucp3, Setx, Ppat, Mip, Cdc34, Dcun1d2, Dap3, Rbfox2, Myo18a, Bnip3,
Timcc, Prkaa2, Slc25a22, Kdm7a, Pde4d, Fermt2, Capza2, Pomgnt2, Mfhas1, As3mt, Slc30a9, Sec31b, Usp47, Flot1, Smim26, Slc25a34, Mrpl50, Dhrs7c, Atpaf1, Strn3, Noct, Rorc, Gpd1l, Crip2, Hsd17b4,
Tpi1, Mrpl28, Ckm, Mpc2, Nqo1, Plin3, Rab5b, Ubr2, Pank1, C1qbp, Gnpat, Nbas, Kcnj11, Nudt8, Scarb2, Xpo7, Pgam2, Flad1, Tob1, Coq2, Mapre2, Cnot1, Ndufs8, Ptges2, Ccnd2,
Ndufs6, Med16, Ckmt2, Stau2, Kpna3, Thrb, Lonp1, Pebp1, Nqo2, Mapt, Hopx, Fam120c, Nudcd3, Pacsin2, Acox1, Snrpn, Elp3, Fndc5, Ccng1, Tfb2m, Gpr146, Slc38a2, Trdn, Acaa2, Csdc2,
Farsb, Tatdn2, Rras2, Rnf139, Naca, Uba1, Cep20, Kpna6, Acacb, Parp1, St3gal3, Pfkm, Ecd, Pkp2, Rhoq, Vdac2, Ripk4, Agps, Nlrp10, Gart, S100a1, Mrpl2, Cul5, Taco1, Tars3,
Lrrc20, Ppp1cb, Golga4, Usp40, Ube2d1, Adss1, Cd151, Chac2, Dgat2, Trp53inp2, Slc35f6, Ube2b, Psmd3, Nf2, Phb1, Tomm22, Oma1, Slc16a1, Uqcc1, Cd164, Pigu, Vwa7, Mthfd1, Lifr, Atg4d,
Trim72, Lyrm9, Usp19, Popdc2, Gmps, Fech, Ank1, Tuba8, Trim54, Sugp2, Gtf3c1, Rbfox1, Auh, Emc2, Prelid3b, Myo5c, Rnf11, Crat, Rragd, Pcp4l1, Mmab, Afg3l2, Coa7, Actr3b, Sucla2,
Ehhadh, Myo18b, Mreg, Ppip5k1, Cacna2d1, Dnajc30, Nexn, Sypl2, Clip4, Paqr9, Fsd1l, Ldb3, Tmem8b, Ndufb2, Nol6, Rbm38, Mtm1, Hbp1, Slmap, Tbrg4, Fhod3, Adprhl1, Trpc4ap, Ppm1k, Zbtb47,
Xrcc5, Eif3j1, Pitpnc1, Chn1, Ogdh, Sorbs2, Krt222, Lgr4, YAE1, Sox6, Atp5po, Kat2b, Sdhb, Dag1, Tecr, Bola3, Dot1l, Tcea3, Zfyve9, Brd7, Ung, Sdhc, Mpc1, Kcnn2, Fitm2,
Agl, Arid1b, Tmem161a, Tlcd4, Kcng2, Scn5a, Mrpl42, Ralgapa2, Fastk, Pcmtd1, Prpf19, Enpp4, Mmadhc, Synj2, Ube3b, Exoc3, Kidins220, Prpf8, Eprs1, Fam174b, Rars2, Slc8a1, Slc37a4, Ddx19b, Oat,
Etf1, Insig2, Lbh, Fhip1a, Slc25a23, Esf1, Ptgds, Ldha, Stradb, Abcf2, Mtus2, Ccdc90b, Ints4, Snurf, Ric8b, Rnf128, Wipf3, Mrpl46, Cpeb2, Stom, Asph, Dbt, Sos2, Wnk4, Pi4ka,
Ubac1, Eci1, Reep1, Gstk1, Dnaja2, Eif2b4, Aifm1, Mylk4, Rai2, Mars1, Ccpg1, Arhgap20, Obscn, Bcap29, Slain2, Bphl, Afg1l, Smtn, Arl8b, Cfap97, Pgap2, Uqcrc1, Mtfr1, Tmem70, Pgap4,
Lrpprc, Adora1, Ppp1r9a, Phkb, Plbd1, Ppp5c, Raf1, Prkca, Samd4, Ufl1, Cox15, Pdf, Qki, Gapdh, Sun2, Ndufaf3, Mpi, Gspt1, Foxo4, Acss1, Nploc4, Rhobtb1, Reep5, Kmt5a, Acads,
Rasl10b, Raph1, Asb2, Sccpdh, Tnfaip8, Trabd2b, Coq7, Msi2, Prkar2a, Ndufa5, Pm20d1, Ehd4, Zyg11b, Lgr6, Gmpr, Usp5, Ky, Prepl, Acadl, Atp5f1c, Cpeb3, Sord, Insr, Cmss1, Mccc1,
Sorbs1, Vcp, Dcaf8, Ndufs7, Trmt2b, Usp13, Clptm1, Naxe, Rnf13, Dcun1d1, Heatr5b, Ucn, Atp6v1c1, Kif1b, Tm9sf2, Zmpste24, Mccc2, Hif1an, Ak4, Osbpl2, Svip, Ankrd17, Rif1, Spring1, Larp1b,
Cdnf, Tmem82, Prrc2b, Uqcrc2, Ctnna3, Hadhb, Bsg, Ppa2, Pmpca, Igf2r, Cand2, Intu, Mtif2, Ibtk, Ipo7, Crbn, Aasdhppt, Ampd3, Sbf2, Dctn4, Ap1b1, Setbp1, Eef1a2, Micos13, Foxred1,
Kbtbd12, Plaat3, Ccdc85c, Mtg2, Prox1, Exoc6, Coq5, Bcl2l13, Ndufb9, Copb2, Arhgef7, Efnb3, Agpat5, Kcnj3, Atp5mk, Pdk1, Cox10, Dnajc11, Zscan20, Coxfa4, Fem1a, Clpp, Mlxip, Tom1, Rrp12,
Elfn2, Nudt7, Clybl, Myadml2, Trmt5, Kcnb1, Hdlbp, Oxct1, Strip2, Gpr27, Fbxl22, Thap12, Wipi1, Ppp2ca, Epm2aip1, Sh3kbp1, Adhfe1, Mpped2, Dnajc27, Cul4a, Adk, Coq3, Tnpo3, Glul, Aldh1l2,
Tmx1, Zfp770, Prdx2, Spryd4, Dusp28, Ppargc1a, Gbe1, Rbpms2, Dhrs11, Nfu1, Aak1, Rwdd4a, Fkbp3, Prmt7, Ndufa12, Ankrd52, Csnk2a1, Tmbim4, Atf7, Ppm1l, Spta1, Nrdc, Pdhb, Abhd18, F8,
Slc20a2, Nup88, Abcf3, Sirt3, Gatb, Slc25a5, Rangrf, Samm50, Cox17, Cox5b, Pgk1, ZNF23, Bccip, Corin, Epha6, Mcur1, Asdurf, Usp2, Ncoa4, Ttc38, Limch1, Trim55, Hk1, Tfrc, Acyp2,
Arhgef17, Rwdd1, Hccs, Jmjd7, Phyh, St13, Pank3, Sirt5, Efcab14, Lrrc10, Synpo2, Retsat, Fam13a, Tmem41b, Ndufc1, Rap1gap2, Nufip2, Psmd2, Chchd10, Hipk2, Angpt1, Susd6, Snx13, Idh3b, Prkaca,
Mrps23, Prob1, Nap1l4, Phospho2, Trak2, Mrps31, Isca1, Casz1, Amz2, Atp2a2, Rtn2, Fam131a, Lrrc14b, Cul2, Hapstr1, Tfpi, Gyg1, Iars2, Fnbp1, Cmbl, Gpsm1, Utp20, Rprd1a, Timm17a, Otud4,
Dhx35, Alad, Cox7c, Hspb3, Vwa8, Ndufaf4, Vezt, Fam234a, Tmem100, Efr3a, Ehbp1l1, Paip2b, Eif4e3, Sync, Adh5, Ecpas, Ca14, Agpat3, Marchf6, Cdh2, Pdp1, Bckdk, Apoo, Sting1, Hadha,
Bpnt2, Wdtc1, Opa3, Mtg1, Mia3, Slc25a39, Pcnx1, Pdha1, Dele1, Oplah, Cluh, Atp5f1d, Kcnj8, Entpd5, Txlnb, Maob, Nt5c3, Sod2, Actn2, Ptcd2, Zmym4, Pcyt1a, Alpk3, Pcca, Filip1,
Fitm1, Map2k4, Lyrm2, Zfp106, Ipo5, Tmem143, Fsd2, Mknk2, Myocd, Vegfa, Htatsf1, Fbxo40, Mrpl41, Dusp18, Msrb2, Mtfp1, P2ry2, Bag2, Shroom3, Park7, Camta1, Ppp2r5c, Klhl40, Gnb3, Hipk3,
Ndufs3, Entpd6, Pcgf5, Slc35e1, Pccb, Gja3, Dcakd, Clpx, Mpdz, Cyc1, Tead1, Hspb8, Tmem63b, H6pd, Spg7, Gata4, Strap, Nopchap1, Srrm2, Mrps9, Fgd4, Aldh6a1, Zc3h7b, Pkm, Cpt1b,
Cnst, Ints10, Spag9, Ilrun, Ptpn3, Eno3, Hint2, Ndufb3, 4833439L19Rik, Naa35, Ppp2r1a, Scp2, Ptdss1, Nceh1, Patj, Pde3a, Chchd4, Acat1, Fsaf1, Map7, Ube3a, Dnajb5, Cisd1, Decr1, Acsf2,
Parm1, Acot13, Mtch2, Cfl2, Gfm1, Pnpla2, Tufm, Mmachc, Cyb5d2, Mrpl37, Mat2a, Tmem65, Ppp1r3a, Uqcrh, Me1, Cux1, Ppp3cc, Hspa4, Hcn2, Hspbp1, Mia2, Dsc2, Lims1, Pfn2, Lmod3,
Cops6, Stoml2, Nek9, Daam1, Pdhx, EIF2S3, Stk40, Dtna, Syngr1, Zfp91, Def8, Pm20d2, Popdc1, Clpb, Bckdha, Agtpbp1, Sdhd, Akap6, Lonp2, Gfod1, Oxsm, Cacna1c, Adi1, Tmem223, Nsmce2,
Ndufv3, Neurl2, Tex2, Fkrp, Ppp1r3b, Tnni3k, Dnajb2, Iftap, Poldip2, Acadsb, Ogdhl, Gfm2, Pstpip2, Trak1, Pex19, Kif16b, Dync1h1, Ndufa3, Slc2a4, Rpl3l, Ilf2, Cog6, Kcnq1, Homer2, Aimp1,
Usp15, Slc49a4, Pkd2l2, Polr2m, Rb1cc1, Tbx20, Rnf123, Drc8, Tcaim, Cobl, Tmem53, Ak6, Sik3, Mkln1, Cmya5, Klhl31, Xpr1, Ywhag, Tspan3, Snta1, Ccny, Mef2a, Eif1ax, Tomm40, Art1,
Myh7b, Letm1, Polr1a, Cdk18, Egln1, Dennd1b, Dspp, Kremen1, Mtfr1l, Canx, Suclg1, Immt, Dip2b, Oxnad1, Wwp1, Bckdhb, Slc25a11, Ccdc91, Fign, Zdhhc5, Mmut, Macrod1, Bcs1l, Pitrm1, Cep104,
Ddx1, Mto1, Cox5a, Ubr4, Rbl2, Il10rb, Eif2ak1, Gpr22, Dhrs1, Kif1c, Ndufa8, Cracr2a, Ndufaf7, Asb18, Tmem126a, Nedd1, Atp5pd, Ldah, Msrb3, Cops7a, Jph1, Cycs, Tcta, Abca2, Jak1,
Tmem126b, Ptges3l, Gpcpd1, Pxmp4, Ndufs2, Ablim1, Mmgt1, Hjv, Tecrl, Pacsin3, Prkacb, Ube2a, Pcmt1, Tmem94, Oxsr1, Pptc7, Ndufs4, Ctsf, Rab28, Nudt6, Lrig1, Sdr39u1, Ppara, Extl3, Ulk1,
Asb11, Acp6, Ndufa6, Coq10a, Slc25a13, Mycbp2, Mrps27, Apobec2, Mgst3, Kcnh2, Pygm, Klc2, Tob2, Gsk3b, Tomm70a, Oxa1l, Mrpl15, Asrgl1, Sympk, Kpna1, Metap2, Arpc5l, Dars1, Pde7b, Map3k7,
Ubr5, Fnip1, Psme4, Eif4e, Smpx, Tfdp2, Atp5mj, Etfa, Tmtc1, Cse1l, Timm50, Fahd1, Bltp1, Mitf

Set: GSE226114,GSE226116 1 V 0 DOXORUBICIN MOUSE
Study: GSE226114, GSE226116
